Gene list: Alyref Links Processing Export GSE113422 1
Species: Homo sapiens
Database: Enrichr library RNAseq Automatic GEO Signatures Human
Study: GSE113422
Set type: genes differentially expressed between conditions of a GEO RNA-seq study

Up-regulated or higher (250):
ABHD11, ABLIM1, AC083899.3, AC127070.1, ACACB, ADAMTS12, ADSS2, AGMAT, AK4, ALKBH1, ALKBH8, ANKRD13B, ANKRD52, AP3M1, API5, ATP6V1E2, BAG2, BLTP2, BMP2, BMP6, BORCS5, BRD3OS, BRI3BP, BTG2, C1orf198,
C1orf56, CABLES1, CADM1, CALML4, CCDC71, CCDC85B, CDC42EP2, CDC42EP3, CDC42EP4, CDH24, CDIN1, CEBPA, CGA, CHAC2, CLNS1A, CLPB, CNNM2, CPNE3, CRB1, CS, CSMD1, CSNK2A2, CTC-429P9.4, CTD-2021K4.1, CTDSPL,
DBT, DCAKD, DDIAS, DESI1, DGKG, DHFR, DHX33, DIPK1B, DNAJC14, DNAJC30, DNLZ, DNMT3B, DOLK, DOLPP1, DPH2, DUS4L, DUSP2, EEF2, EEFSEC, ELL3, EPOP, ERAP1, EXOSC2, EXTL3, FAAP100,
FAM86C1P, FAM86C2P, FAM86DP, FAM86JP, FARP2, FERMT1, FHL1, FZD6, GAGE2E, GALNT11, GALNT4, GCC1, GDA, GEMIN5, GGCX, GID4, GLB1L2, GNPNAT1, GOLPH3, GS1-114I9.3, GSTT2, GTF2H2, HASPIN, HIVEP3, HK2,
HOGA1, HPDL, ID1, ID3, IFFO2, IFT25, IGFBP3, INTS13, INTS5, IRAK1, ISCA1P1, KBTBD6, KIAA0040, KLF17, KLHL12, KLHL18, KNSTRN, KRT8P42, KSR1, LMO1, LNP1, LRRC40, LRRC49, MARCKSL1, MCM10,
MCTS2, MED20, MGAT2, MKNK2, MLEC, MMP12, MRPL1, MT1X, MTMR4, MYBBP1A, MYC, NAT10, NCAPD2, NCDN, NCS1, NEIL2, NEU3, NFRKB, NMRAL1, NOP9, NPR3, NPTX1, NR4A3, NUDT18, NUDT19,
NUP188, NXPE3, OLFML1, OPN3, PALM2AKAP2, PDCD2, PEF1, PEG10, PEX10, PFN2, PHAF1, PI4K2B, PIM2, PLS1, PMF1-BGLAP, POLG2, POLR1E, POLR1F, POLR3B, POLR3G, POM121C, POP1, POTEF, PPP1R2, PPWD1,
PROSER2, PRPF38A, PRPS2, PRR3, PSMC1P1, PSMD10, PSMD12, PTCHD3P1, PTDSS1, PTPA, PVR, QTRT2, RAPGEFL1, RASA4B, RAVER1, RBM28, RIOX2, RP11-20I23.1, RP11-424C20.2, RP11-62J1.3, RP11-80H18.3, RP5-864K19.6, RPF2, RRM2, RRP1B,
RRP7BP, RTL6, RWDD4, S1PR5, SCARA3, SEC61A1, SIPA1L1, SKI, SLC19A1, SLC25A15, SLC25A17, SLC25A33, SLC25A43, SLC35G1, SLC7A2, SMIM13, SMUG1, SNRNP40, SPC24, SPNS2, SPSB2, STC2, STEEP1, STIMATE, SUFU,
SV2B, TBC1D16, TCIM, TENM3, TEX261, THNSL1, TJAP1, TLCD1, TMEM120B, TMEM164, TMEM177, TSEN2, UBE2D4, USP2, UTP20, VIPAS39, WDHD1, WWTR1, XPO6, ZBTB42, ZNF512, ZNF664, ZNF786, ZNF831, ZNHIT2

Down-regulated or lower (250):
TBC1D2 DENND6B C1S SECTM1 PSORS1C1 AL513122.2 DNMT3A IFIT2 DDB2 CCL5 CCPG1 CAB39L GPNMB AKR1C3 IFIT3 AHSA2P HRH1 CH17-431G21.1 MLLT11 SLC22A23 COL16A1 RNASE4 FGFBP1 MAFB LPXN
ADAMTS10 FAM229A CIBAR1 MXD1 SNED1 CDH15 MYO7B SLC16A6 TCF7L1 SLC6A12 RP11-958N24.1 LGALS8 ISG15 GDF15 GRIP2 RP11-244H3.4 CTD-2207O23.3 SENP3-EIF4A1 ABCC3 ERFE TEN1-CDK3 OASL IFI16 CYP2R1 NTN4
ANK1 ITGA1 LIMS2 PXK CYP17A1 C3 STRIP2 F2R SDR16C5 TMEM217 CYP11A1 NFKBIZ SPTBN5 IL32 SRGN TINCR COL11A2 PLXNB3 OTUD1 RP11-147I3.1 LEPR BRME1 MAFF PLCD1 CEMIP
PCSK4 CEACAM1 PAK6 ZNF92 PLIN1 PLA2G6 NOXA1 DNAJB9 MRC2 RHBDF1 SLC17A5 DNM1P51 TMEM198 STRC C1QTNF1 FAAH2 KDSR NAT14 IFI44 SLC37A1 MROH1 MROH6 ZC3HAV1 ARL2-SNX15 IFIT1
PRODH ARHGEF37 HERC5 AKR1C2 SEC24D IL13RA1 LIF SAMD9 PPAN-P2RY11 NEIL1 SPTB OSMR RESF1 TRANK1 ABTB1 DDX60 ARNT2 IGFL1P1 ZBED10P CADM4 CYBRD1 ZNF112 CH17-472G23.4 YPEL5 BRICD5
NYNRIN CLN3 AKR1C1 NUCB2 REPS2 TTC17 HES1 SLC12A4 ICAM1 RP11-435I10.4 IRAK2 CERS4 IL3RA ASB14 CD24 TP53INP1 DOCK3 PNPLA7 PPP1R15A HERC6 TMEM94 NMRK1 BX004987.1 TGIF2-RAB5IF IRF9
LEMD1 PDE2A CREBRF TRIM73 GABRA3 LOX PAQR6 RELL2 GGT1 ZBTB26 CFB DRAM1 DHX58 GRAMD4 ITGA2 MYO15B AP5Z1 SEMA4B MAPKBP1 TSSK5P IL4R SMARCD3 SLC16A2 ITGA3 IFIH1
CTC-360G5.8 ISG20 MAPK15 EPGN KLHL35 SSR1 MEGF6 PMAIP1 IL17RE ZNF432 COL27A1 MLXIPL SLC34A3 TNS4 SCARF1 ADCY10P1 PCDH1 MXRA8 DHRSX BDKRB2 LRRC75B GRB7 VWA5A OAS2 DUSP5
TBC1D3I BCL2L2-PABPN1 IL1R1 ACVR1 OAS1 CFH GLS OGDHL PKD1L2 RIGI FN1 RGS17 NCAM2 AP000350.10 FAM43A CD101 BIRC3 ARFGAP3 RP3-449O17.1 RHEBL1 MSLNL PARD6G SH3RF3 SQLE IRF1
FBXO32 SLC22A15 NCF2 STING1 PROS1 RANBP3L TMEM87B ALS2CL LIPH AHNAK2 KIAA0513 DSC2 PPFIA4 YPEL3 MTMR9LP IL20RB IDUA AXL U2AF1L4 SERPINB5 APOL1 ALCAM PTK2B HBP1 SSC5D
